Organism: Homo sapiens
Source: Enrichr library RNA-Seq Disease Gene and Drug Signatures from GEO
Set type: genes differentially expressed between conditions of a GEO RNA-seq study
Resource: http://www.ncbi.nlm.nih.gov/geo/

Up-regulated or higher (498):
AP000769, STX3, RPAP2, YIPF4, KDM3A, RABEP1, SOX4, ZNF665, EEF1A1, SECISBP2L, XRCC2, ABCC9, SHISA9, B4GALT5, ETFB, RPS6KA5, CYB561A3, TBC1D8B, FCRL5, HACD3, MTATP6P1, ZNF519, TAF7, SLC35E3, TMEM131,
STK33, MT-ND4L, GFPT2, EXPH5, H2AC6, HERC2P5, CATSPER2, MAB21L3, SLC44A3-AS1, WDPCP, TNFAIP2, SMIM14, MT-ATP6, PARP15, C4B, TRIM69, RILPL2, ZNF556, SLC16A2, ZNF432, TAPBP, APOL4, HHLA1, ZC3H11D, GEMIN6,
DPY19L2P2, OLA1P3, MRNIP, SLC27A5, KIF6, COL7A1, TMEM106B, FRK, MT-CO2, C5AR2, PPA2, PGM5P2, NQO2, ZNF70, TRMT9B, COPS7B, EHD1, PURB, NTRK3, TBC1D32, CNKSR3, SQSTM1, AHNAK2, TSPAN10, ASB3,
RBM28, SYAP1, MTO1, TET2, NCOA3, SMAD2, TIGD1, PTBP3, PXMP4, EFCAB12, VPS53, TCEANC2, ST3GAL2, NES, FAM47E, CDK6, LCLAT1, RP11-47I22, METTL2B, TNC, PGBD4, NUPR1, CECR7, GSG1, MT-ND2,
PPARA, RDH16, MPV17L, MTRNR2L1, LAIR1, RIMBP3, CLN5, AP4S1, PANX1, SKINT1L, MYLK3, PPP2R2B, TNFSF15, SERPINA1, FAM221A, ABR, MORN3, ARL10, CYSLTR1, ITGA1, C3, KIAA2012, NEDD4, UGGT2, PCSK5,
DDX17, C12orf76, PEX26, NDUFA9, MAPK6, PAK1, MAP4K4, MT-ND4, C4A, COL6A2, FLRT2, ARHGAP28, EPB41L4A, MTFMT, SULT1B1, GNS, KIAA1328, MDM2, GABRP, KLRD1, CHST12, CSF2RA, SH2D3A, PACRGL, NFYA,
ADCY10P1, KCNJ6, CDKL5, CACNA1A, MCF2L2, XPNPEP3, SSBP2, LPIN1, ALDH2, KCNB1, ADAMTSL3, SCGB3A2, RAB3B, HSP90AA1, ACP6, GSTM2, SEMA3C, NPEPPS, MUC6, PLXNA1, SSTR2, B4GALNT2, MT-ND6, MT-ND5, ALG11,
PAAF1, ITGA10, UBXN2A, DDX52, ARHGAP15, GBP4, ZBTB8B, RGPD6, UGT8, UNC80, G3BP2, CFAP251, TTN, RNF19A, KIR3DX1, SLC28A2, MTRNR2L8, MT-CO1, SAR1B, MUC3A, RASGRP3, EFHC1, MUC16, NKAP, MT-CYB,
EMP2, RABGAP1L, HPCAL1, SLCO4A1, ITGB8, AP1M1, FBXO15, ATP9B, HNRNPA1P54, HLA-DRA, C2CD3, TCAF2, SPEF2, STC1, MRPS6, ITGB4, INO80C, MYH15, HTN1, ROCK1P1, TRIM72, ZNF101, S100A16, COL28A1, RP11-124L9,
CMSS1, CDCP1, TPTEP1, CD74, ARMC10, TEX9, PEAK1, PCDHA4, PSMA6, ORC6, BTAF1, C4BPB, MT-CO3, KCNV1, USP33, KLHL4, ICAM1, MED9, RP11-455G16, BLOC1S6, LTBP3, SLC5A3, ERVW-1, MTRFR, ZNF506,
C15orf40, CTSC, NRG1, REL, KLHL33, CAPS2, KYNU, CYB5R4, DDX18, SLC4A8, MAP3K13, ATP13A3, TCTN1, SLFN5, CLN3, CTSD, MYORG, SPINK9, ITGAV, DCBLD2, ACOT11, SHC4, ADGRF1, FSIP2, ZNF471,
CCDC125, OPA3, HLA-A, DMAC2L, EPN1, COL6A1, KIAA0232, GSN, NMNAT1, TFPI, RP11-307A17, ACBD7, DNTTIP2, ZNF562, FTO, L2HGDH, SPTLC3, METTL21A, FAM111B, STARD8, HIPK2, ANKRD36BP2, AL023806, AC008072, CCDC144A,
FERRY3, CEP43, SH2B3, ADI1, SAG, LTBR, IRGQ, ZNF268, EIF4E, GFOD2, OSBPL8, ARRDC3, CCDC122, NOL9, YBX1, NFKBIA, XAF1, RP11-10O17, SRD5A1, HELB, FAM227A, TMEM182, FAM228B, FBXO28, ODC1,
TNFRSF9, MUC4, CFLAR, ORAI2, NIBAN3, ANTXR2, GSTO2, IQCE, RP11-286N22, ADAMTS4, CSMD3, EMC10, SORL1, GABPB2, TMEM212, RP11-308D16, RPL23AP82, MGAT4C, SPP2, LSAMP, SDHC, ZNF347, GCNT2, LRRK1, MTAP,
MT-ND1, MUC12, LMLN, CYP46A1, TOGARAM2, EREG, BIRC3, CFAP54, DCP2, ODF2L, FUT8, SPN, SFI1, GATD1, SHC3, ZNF670-ZNF695, CRYBB2P1, DNAJC10, NEK5, ELOC, ALPK1, C4orf36, OPHN1, ORC4, AGRN,
ZSCAN30, ALG14, MIPOL1, WFDC1, POTEC, GADL1, IKZF3, SFT2D2, ARPC3, RP5-1000K24, SCD5, HERC2P8, CCDC90B, DNAJC7, GTF2IRD2, FGF13, CCL5, EYS, DACT3, MT-ND3, ZNF382, ATP1B1, NME7, FBXL20, SCIN,
IRAK2, CLDN4, SOD2, THUMPD1, NOPCHAP1, NSRP1, XKR9, CCDC30, RP11-153M7, DNAH7, USP8, TRUB2, CD82, LRRC8A, MMP1, CYP3A5, ARHGAP5, SF3B1, CST1, CFAP69, MTRNR2L12, NPFFR1, DMD, TSLIG3C, NOS1,
KPNA5, ASTN2, CYB5R5, SLC9A4, WTIP, LDHAL6CP, TSSC2, MPLKIP, ZBTB8A, GNRHR2, POLR1HASP, DNAL1, LAMC2, GGCX, TPD52L1, INTU, LRRTM4, ACOX1, FAM241A, ZNF891, ZNF26, REXO1L1P, ATP5F1D, ADAM32, TMEM192,
ERP29, ACADSB, VPS13B, SLK, NEGR1, AC009299, CFB, AKR1B15, ABHD12B, SIAE, ADCY2, CACUL1, DYNC2H1, WDR41, TRIM16L, PKM, HTN3, ATP10B, GRAMD4P3, UQCC1, ZNF793, PCSK7, PLA2G4C, TMEM45A, CALB1,
CA5A, ATXN3, PKIB, TRAPPC5, NDRG1, TTC7B, DICER1, ZNF766, ZNF713, KLHL6, KCNE4, MORC4, ZNF383, GOSR1, PLA2G7, RESF1, TRIM22, RASEF, SLCO1A2, ZNF445, AKR1B1, LRRC57, HLA-DQA1

Down-regulated or lower (496):
CPLANE1, UGCG, ALCAM, PHF3, MCL1, RPL37, P4HB, TUBB6, RPL6, LOXL4, PTPN14, RPL32, MYO6, SACS, TMEM123, CHD2, FLII, LRP1, CELF1, KIF2C, TTC3, NOP56, IGFBP7, SPTAN1, ANOS1,
PCNX4, SRSF10, RPLP0, DPYD, MAGED2, SAMD4A, KRT18, NUP205, PRSS23, ADAM10, ANKRD1, NUCKS1, F3, STAT2, DUSP4, MDN1, EIF4G1, PALM2AKAP2, GLS, RALGAPB, PTPRJ, TMSB10, MYOF, WASH5P, HECTD1,
HSPA8, SMCHD1, KTN1, SETD7, GFPT1, MYCBP2, MYL12B, MKI67, ZNF121, RAI14, DHX15, FLNA, PLS3, HK1, SMG1P1, CCN2, ANKRD28, KNL1, FAT1, ARHGEF2, RNF213, BCAT1, SPAG9, NCKAP1, KIF5B,
PXDN, ERBIN, CCN1, DUSP6, DST, CDC37, GAPDH, ZNF638, VEGFA, CDC42BPA, FRMD6, INPPL1, MAP4, PTPRG, KPNB1, SNRNP200, SMARCA1, TAF1D, CPA4, MARCKS, HNRNPH1, ZBED6, FLNB, UBR2, PLOD2,
PFKP, CLIC4, CKAP4, DDX39B, ARHGEF12, QSOX1, TACC1, F2RL1, COPA, THOC2, NPM1, LMO7, ZNF354B, G3BP1, YAP1, PPP1R12A, PDLIM5, VPS13C, EXT1, LPP, RPL10, PTPN11, VCP, NUFIP2, BUB3,
IGFBP4, CAP1, CLDND1, LTA4H, SAT1, EXOC2, RB1CC1, MYO10, LIMCH1, BIRC6, NFE2L3, PABPC1, KPNA2, TARS1, ARHGAP29, PAM, IGF2R, PDCD6IP, NSD2, LTN1, GNL3, USO1, NUMA1, NKTR, MSN,
IQGAP1, CLTC, RPS3, SERPINE1, FSTL1, HADHA, CDH11, AFDN, CALU, CTNNA1, KLHL5, EIF3A, PDIA4, POLR2B, CCNL1, BLTP1, PRRC2C, CHD3, XPOT, LRBA, NEDD4L, BBX, VCL, TRAM2, NIN,
SLC16A3, TRIO, EIF3B, EEF2, FASN, VMP1, IFIT2, TMPO, NUP153, MYC, SACK1A, THBS1, RPL17, SRSF1, COPB1, TXNDC5, LMAN1, SUPT16H, RRBP1, PLEC, BCAR3, ASPM, ATP10D, NUCLEOLIN, DEK,
SON, SRSF11, CD46, SFPQ, NBPF14, ACTB, MATR3, JAG1, ANLN, RPL13A, TOP2B, HSPG2, H6PD, HUWE1, PTPRM, ABL2, TANC2, SRSF3, CLIP4, LMNA, KRT7, ANKRD36C, NET1, TOR1AIP2, RND3,
LDHA, UBR5, SLC2A1, FOSL2, CKAP5, ZBTB38, ZC3H11A, HDLBP, SETX, ITGA6, STAG2, CLIC1, FLNC, ECPAS, NBPF19, RABGGTB, ESYT1, SET, PRPF8, RIF1, MYO18A, EIF4A1, TRA2B, CD55, PRKDC,
KRT8, ACACA, CIT, BOD1L1, DOCK9, KIF20B, CENPE, PYGL, LAMB2, CENPF, ITGA2, USP24, NBPF15, LDLR, DSP, ZNF207, SCRN1, PTK2, HSP90AB1, UACA, CCND1, TNS3, CTNND1, ATRX, FAT4,
PTK7, RPL31, WSB1, COPG1, PARP14, KMT2A, RPL4, ATP2B1, PLCG1, JUN, UTRN, UBR4, ANXA2, AHNAK, RPL18A, TPM2, ATM, PPP1R18, ALDOA, IMPDH2, COL8A1, RAD21, ATF4, OGFRL1, GARS1,
ACTG1, PGK1, RPS3A, PTTG1IP, LARP1, HNRNPA2B1, PTAR1, MTCH1, RPL5, LARS1, RPL7A, SARS1, CALM2, ADAM9, GOLGA4, SCD, ATP2B4, USP34, TGFB2, USP9X, PPIA, ENO1, SPTBN1, WASHC4, RACK1,
NABP1, C6orf62, CHD6, FBN1, PANK3, DYNC1H1, ACTN1, AJUBA, RAPGEF2, BRD2, ATP1A1, ACLY, DLG1, SMURF2, MACF1, TNPO1, PRP4K, TLN1, ROCK1, PLAU, PAWR, HERC4, TPX2, CCNB1, HERC2P2,
ITGA3, PRRC2B, ADGRF5, RTN4, NOTCH2NLA, NBR1, CD44, IVNS1ABP, APP, HYOU1, TOP2A, ADGRL2, SMG1, EIF4G2, VIM, HNRNPK, ITGB1, ABCA1, TXNRD1, ATP2A2, XPO1, ARHGEF28, NBPF9, ENPP1, CPD,
DOCK5, MICAL2, UBA6, TXNIP, HNRNPU, AMOTL2, EFEMP1, CALR, PLK2, SND1, LAMA3, PLAT, TUBA1C, DDB1, MBNL1, VPS13A, COL4A2, HERC1, ECT2, CNN3, HSPA9, LASP1, DKK1, EPRS1, MPRIP,
PTPRF, IARS1, GCN1, HSPA5, TGM2, CTTN, MYO1C, PSMD2, MMP14, PRC1, COL13A1, LAMB3, MTDH, ERRFI1, TPT1, ACTN4, CEP170, MAN2A1, HYI, AKAP9, SLC38A1, DDX5, TPR, FNDC3B, CAVIN1,
CEMIP, ANXA6, NRP1, UBC, IQGAP3, ASCC3, HNRNPDL, SEC31A, AXL, EEF1D, RCN1, HNRNPC, SYNE2, ANXA5, EIF4A2, LRPPRC, DHX9, TPM4, LAMC1, RIGI, ANXA1, RPSA, PRKAR1A, HIF1A, ANKRD36,
LNPEP, HDAC6, FN1, GLUD1, HSP90B1, NR3C1, SLC38A2, ASAP2, SMC4, ERO1A, RPL23, ANKRD17, CTNNB1, TIMP3, PHLDB2, OSBPL3, NOTCH2, CAND1, NFE2L1, COL12A1, TBL1XR1, APLP2, AKAP13, TUBB, EPHA2,
RBM39, TUBA1B, CANX, DDX21, MYH9, CRIM1, DNAJB6, CCT5, CPNE3, ARHGAP21, DNMBP, CCNL2, IBTK, MAP1B, HEG1, HSPD1, CORO1C, RANBP2, WWC3, STK38, GOLGB1

Set: HNRNPA2B1 MDA-MB knockdown GSE70061
Study: GSE70061
